Organism: Homo sapiens
Source: Harmonizome dataset CM4AI KOLF21J CRISPRi Gene Perturbation Atlas
Set type: gene perturbation
Association: gene-gene perturbation associations by differential expression of gene A following perturbation of gene B
Measurement: gene expression by RNA-seq

Increased expression (267):
ADH4, SMIM36, NT5DC4, ITPKA, MISP3, ASAH2, MAMSTR, SIX3, PDZRN4, FZD1, C10orf90, NPIPB7, AQP4, NUTM1, EIF3CL, ZNF396, ARHGDIB, MAP3K6, SYT15, NR1I3, ZNF879, ZMYND10, FAM153A, ZNF831, FAM221B,
GIPR, GBA1, SMIM47, LSS, NAPSA, IRF5, EGFLAM, PARP3, UPK3A, ARL5C, ABCC3, HRH1, OASL, DNAI2, ZNF517, GNAT2, TACSTD2, WIPI2, ADAMTS3, CHRNG, TUBB1, GABRA1, SFXN1, FBXO4, TCAF2,
SLC39A5, SERF1A, HAS1, FAM229A, TCP11, HIPK4, OR5V1, MISP, ASB13, CD300A, JAG2, OR52A5, PPBP, CYP2E1, BTK, PON1, PCDHB9, HES3, BHLHE22, DRICH1, CXorf65, PROB1, LMO1, SHBG, CLIP4,
CATSPERT, CCN3, ACP3, GIPC3, TMOD4, HAO2, MGAM, MGAT4D, RHCG, FIMP1, CCDC92, C1QTNF9B, TMEM40, TENT4A, CPHXL2, DEPP1, SAXO5, SLC67A1, THSD8, FAM240C, MAP3K4-AS1, DUSP13B, GREP1, H2AC19, TMEM225B,
GARIN6, ODAPH, AJM1, C10orf53, DOK7, SBSN, GLIPR1L2, MS4A13, S100B, TBX3, AWAT2, RABEP1, RPL15, MINAR2, MSX1, TMEM235, GOLGA6L4, CNTFR, PIK3CB, BARX2, MAGIX, KCND1, FAM228A, HTR3E, TRPA1,
NDP, CNTN6, DLK1, ZNF687, METTL6, DPY19L3, UTS2, SCN10A, PRSS51, ETNPPL, CXCR2, ANKRD61, ANKRD63, NANOGNB, ZNF787, CDHR5, LCN2, WFDC6, WFDC9, SLC52A1, FAM177B, SERINC1, CLDN34, DNAH12, IL12A,
PDCD5, ELN, TMEM150B, KRT17, DES, GP1BA, PCDHGB6, ACOX2, LRRC46, GFI1B, SYPL2, SLC13A2, SLC11A1, CPA2, RMND1, CSF1R, GSC2, LGALS14, ADAP2, ERVV-2, RAB6C, SERPINB3, CLEC18A, EOMES, NPM2,
PDK2, RAD9B, SOSTDC1, IGLL1, MAMLD1, FAM209B, ODF1, DRD4, LMOD3, MUC13, P2RX2, CATIP, SST, PRPH, ZGLP1, RBM24, DLX3, SEZ6L, ABHD1, RHOJ, TRPC5OS, MS4A12, KIF12, LHX1, PMS2,
SPDYE2B, GPRASP1, PADI3, RAMP3, CD226, TXNDC17, FGF8, CEP41, HRG, ANXA2R, CHTF8, BTBD18, RBP4, CD180, FXYD2, GALP, TGM4, TIE1, TTC36, TMEM86A, LRRC74A, TNFSF4, ZAP70, USP17L2, ABCA10,
RNF133, ALOX15B, PTGDR, NMUR1, THEM5, BCAS1, PSMA8, C12orf42, TDO2, THEM6, NDUFAF3, KCNH3, RTP1, MARK3, COG4, KRTAP5-11, ATP6V1C2, TOX4, MUTYH, PRDM14, SIRT4, HLTF, ADAMTS15, KIF26A, TGIF1,
C16orf89, TNNT1, LPAR6, SPAG17, LACC1, P3H1, QPRT, STAT4, PRDM11, IRAK4, KIF14, WIF1, TEPSIN, FGFBP3, TECPR1, TRIM28, LIPT1

Decreased expression (116):
KANSL1L, KLHL25, RASSF5, IKZF1, CACNA1E, KHNYN, PRX, NAXD, SPDYA, CCDC63, ZNF382, DCDC2, RAC2, PRICKLE3, PDE8B, TMEM81, GTF2A1, KCTD4, PGM5, ZFP57, CLEC19A, EMC2, ARHGAP30, SLC39A7, NME8,
PCDH9, CD151, VSTM2L, YIF1B, CHGA, ASB16, AP5S1, NELL1, CCAR1, PCDH19, LRRK1, RNF24, BAK1, CD200R1, RASD2, TRIM38, RIBC2, DUSP4, PYY, ZMIZ2, PRRG4, IFIT2, GABRG3, ADAMTS2, SOX4,
TLCD2, NBR1, ABCA13, CCDC110, SMPDL3B, G0S2, TAS2R31, FNDC1, A1CF, TNKS, ZNF623, KRABD4, NDUFB6, TRAFD1, SAXO2, GOLT1A, C1orf216, ITPRID1, COA7, CSGALNACT1, GRIN2D, CHST8, METTL21A, CRTC1, SCUBE3,
FRMD4B, SLC4A11, FAM161A, IDH2, ARPIN, TBC1D4, CCP110, PPIL4, SAT2, VPS37D, RIPOR2, CHCHD6, CDK9, SIN3A, TCF7L2, RAB13, ZNF316, LCMT2, RTL4, CFAP46, SLC33A2, ST3GAL1, TMEM198, CCDC85C, GPAT3,
LTV1, MYLK4, FBXO32, PTX3, C6orf136, OR56A1, FAM178B, ZFP91, R3HDM2, METAP2, SNRNP27, PID1, NARS1, ZNF709, ITGB5, AK2

Gene set: MARK4
MAP/microtubule affinity-regulating kinase 4. This gene encodes a member of the microtubule affinity-regulating kinase family. These protein kinases phosphorylate microtubule-associated proteins and regulate the transition between stable and dynamic microtubules. The encoded protein is associated with the centrosome throughout mitosis and may be involved in cell cycle control. Expression of this gene is a potential marker for cancer, and the encoded protein may also play a role in Alzheimer's disease. Pseudogenes of this gene are located on both the short and long arm of chromosome 3. Alternatively spliced transcript variants encoding multiple isoforms have been observed for this gene. [provided by RefSeq, Dec 2010] (NCBI Entrez Gene Database, 57787)
